Set: sulfadimidine-3422
Species: Homo sapiens
Database: Harmonizome dataset CMAP Signatures of Differentially Expressed Genes for Small Molecules
Set type: small molecule perturbation
Association: gene-small molecule associations by differential expression of gene following small molecule perturbation
Measurement: gene expression by microarray

Increased expression (100):
ABCC3 AKAP8L ARHGAP35 ASAP3 ATF5 ATF6B ATM ATP6V0A1 BCAP29 BTBD7 C3orf18 CACNA1H CAVIN1 CCNO CD82 CDC14A CDH8 CDK13 CFLAR CLCA1 CLIP4 COMT CXADR DAPK3 E2F4
EHD1 EMID1 FAM204A FARS2 FBXO9 GAB1 GREB1 GSDMB HDAC7 HGF HOXC5 IFT54 IGHA1 IKBKE KHK LOC100131532 MAN1C1 MAST3 MED25 MXD3 MYL10 MYL4 NFKBIB NFX1 NKX3-2
NPIPB3 OR2B6 P2RX7 PDGFB PEX16 PIM2 PITPNM1 PLCB3 PLEKHG3 PLPPR2 PLXNA3 PPM1F PRB3 PRDM16 PRKACA PVR QPCTL RAB3IL1 RABGAP1 RAD52 RGCC RPL10L RPS28 RTEL1 SFRP4
SH3BP2 SH3TC2 SLC16A3 SMR3A SOCS1 STC1 STS SUZ12P1 TBC1D22A TBX19 TM2D1 TMPRSS2 TOP3A TRIM29 TTC38 TUBA4B UTP14A VDR VLDLR VPS13D WLS WSB1 ZDHHC14 ZNF10 ZNF41

Decreased expression (99):
- ZNF552 (zinc finger protein 552)
- DHX35 (DEAH-box helicase 35)
- ATG2B (autophagy related 2B)
- EHHADH (enoyl-CoA hydratase and 3-hydroxyacyl CoA dehydrogenase)
- BFSP1 (beaded filament structural protein 1)
- GUCY1B2 (guanylate cyclase 1 soluble subunit beta 2 (pseudogene))
- UBXN6 (UBX domain protein 6)
- ZNF282 (zinc finger protein 282)
- PRRG2 (proline rich and Gla domain 2)
- SRD5A3 (steroid 5 alpha-reductase 3)
- LIG4 (DNA ligase 4)
- CDC50A (cell division cycle 50 P4-ATPase accessory subunit A)
- IRF6 (interferon regulatory factor 6)
- DYNC2I1 (dynein 2 intermediate chain 1)
- DNM1 (dynamin 1)
- PGPEP1 (pyroglutamyl-peptidase I)
- TRAIP (TRAF interacting protein)
- HERC6 (HECT and RLD domain containing E3 ubiquitin protein ligase family member 6)
- MYO19 (myosin XIX)
- SNUPN (snurportin 1)
- ZNF365 (zinc finger protein 365)
- BPGM (bisphosphoglycerate mutase)
- CEP170B (centrosomal protein 170B)
- FGF23 (fibroblast growth factor 23)
- BICRA (BRD4 interacting chromatin remodeling complex associated protein)
- FOCAD (focadhesin)
- CHMP7 (charged multivesicular body protein 7)
- MNT (MAX network transcriptional repressor)
- SKA1 (spindle and kinetochore associated complex subunit 1)
- TEDC2 (tubulin epsilon and delta complex 2)
- TRMT13 (tRNA methyltransferase 13)
- SNAPC2 (small nuclear RNA activating complex polypeptide 2)
- ZNF675 (zinc finger protein 675)
- LRRC61 (leucine rich repeat containing 61)
- PLCG2 (phospholipase C gamma 2)
- LRP5 (LDL receptor related protein 5)
- THAP1 (THAP domain containing 1)
- HECTD3 (HECT domain E3 ubiquitin protein ligase 3)
- CIC (capicua transcriptional repressor)
- CILK1 (ciliogenesis associated kinase 1)
- LSM14B (LSM family member 14B)
- WDR25 (WD repeat domain 25)
- OTUD3 (OTU deubiquitinase 3)
- CYP26A1 (cytochrome P450 family 26 subfamily A member 1)
- ANKZF1 (ankyrin repeat and zinc finger peptidyl tRNA hydrolase 1)
- BCL9 (BCL9 transcription coactivator)
- FURIN (furin, paired basic amino acid cleaving enzyme)
- ZNF350 (zinc finger protein 350)
- CHKB (choline kinase beta)
- STARD5 (StAR related lipid transfer domain containing 5)
- CNKSR1 (connector enhancer of kinase suppressor of Ras 1)
- CDC42BPB (CDC42 binding protein kinase beta)
- SNX16 (sorting nexin 16)
- STXBP2 (syntaxin binding protein 2)
- ST3GAL5 (ST3 beta-galactoside alpha-2,3-sialyltransferase 5)
- NUS1P3 (NUS1 pseudogene 3)
- CENPC (centromere protein C)
- DENND4A (DENN domain containing 4A)
- ELOVL4 (ELOVL fatty acid elongase 4)
- CEBPZ (CCAAT enhancer binding protein zeta)
- CCNL2 (cyclin L2)
- TPST2 (tyrosylprotein sulfotransferase 2)
- ATG16L1 (autophagy related 16 like 1)
- ATAD2B (ATPase family AAA domain containing 2B)
- FPGS (folylpolyglutamate synthase)
- XK (X-linked Kx blood group antigen, Kell and VPS13A binding protein)
- FBXO22 (F-box protein 22)
- GTPBP6 (GTP binding protein 6)
- DACH1 (dachshund family transcription factor 1)
- LRP5L (LDL receptor related protein 5 like (pseudogene))
- PELI1 (pellino E3 ubiquitin protein ligase 1)
- ATAD3A (ATPase family AAA domain containing 3A)
- TRAPPC14 (trafficking protein particle complex subunit 14)
- SLC39A7 (solute carrier family 39 member 7)
- ZNF862 (zinc finger protein 862)
- NECAP2 (NECAP endocytosis associated 2)
- FBXL15 (F-box and leucine rich repeat protein 15)
- TIMM22 (translocase of inner mitochondrial membrane 22)
- ITGA2 (integrin subunit alpha 2)
- PLA2G3 (phospholipase A2 group III)
- TTC4 (tetratricopeptide repeat domain 4)
- FKBP10 (FKBP prolyl isomerase 10)
- E4F1 (E4F transcription factor 1)
- PIGL (phosphatidylinositol glycan anchor biosynthesis class L)
- LINS1 (lines homolog 1)
- TUBA3D (tubulin alpha 3d)
- LY6G5C (lymphocyte antigen 6 family member G5C)
- PCDHB3 (protocadherin beta 3)
- TRIM25 (tripartite motif containing 25)
- SPATA7 (spermatogenesis associated 7)
- CHST10 (carbohydrate sulfotransferase 10)
- MTMR11 (myotubularin related protein 11)
- ZSCAN9 (zinc finger and SCAN domain containing 9)
- ABHD17B (abhydrolase domain containing 17B, depalmitoylase)
- FBXO31 (F-box protein 31)
- NT5DC3 (5'-nucleotidase domain containing 3)
- DMXL1 (Dmx like 1)
- CABYR (calcium binding tyrosine phosphorylation regulated)
- SLC20A2 (solute carrier family 20 member 2)
